Gene set: CRCGN017_MCF10A.TP53.M_24H:G13
Species: Homo sapiens
Database: Harmonizome dataset Carcinogenome Chemical Perturbation Carcinogenicity Signatures
Description: tanespimycin 10.0 um perturbation at 24 h in MCF10A.TP53.M (Carcinogenome)
Set type: small molecule perturbation
Association: gene-small molecule perturbation associations by differential expression of gene following small molecule perturbation
Measurement: gene expression by L1000 assay

Increased expression (1000):
HMOX1, FOXO4, NUCB2, P4HA2, HSPA1A, CNRIP1, GCC2, SYF2, HBA1, CEBPA, SQSTM1, HSPA1B, LPGAT1, DNAJB2, PRSS23, NANOS3, NCK2, ST6GALNAC2, AGR2, IGFBP3, PHF21A, GOLGB1, CALCOCO1, ECH1, FAT1,
BNIP3L, PIK3R3, CCDC28A, TMEM59, PHIP, LRP10, NUDT9, GABARAP, ATG2A, IGF2R, ULK1, QPRT, UBQLN2, GRN, LGMN, DECR1, RAP1GAP, UFC1, VAV3, MINPP1, PDXDC1, BAZ2B, TIMP2, PTPN6, ZMIZ1,
ST13, SARAF, PLCD1, PNRC1, SCPEP1, TRAK2, TM9SF2, PRAF2, DSG2, TM9SF3, CDKN1B, CIRSR, HOXA5, HMG20B, ABHD4, PBXIP1, PRCP, HDAC5, PERP, VPS11, WHRN, WDTC1, ATG14, KDM5A, FBXW4,
MYLK, ZNF586, MTCH1, GPR143, FDXR, CLN3, YPEL5, MXD4, DNAJB1, VPS35L, RABEP2, ATP6AP1, WBP1L, SATB1, BAG6, HS1BP3, DKK3, ABCC5, AFTPH, CTSA, ACTMAP, NINL, LOC122526780, TMEM50A, SKIC2,
HECTD4, PHF1, VWA5A, SRD5A2, ELSPBP1, INTS3, FXR1, SPAG7, TRANK1, LRRC41, PSG2, PKIG, LDAF1, TSKU, GABARAPL1, EDEM1, PUM1, EMC3, ERBB3, CCNB2, PTOV1, KCNJ2, NOP53, HSPA8, GATA3,
BMX, NADSYN1, H2BC21, RAB15, PLXNB2, MEGF8, RGL2, USP9X, ANKZF1, NPFFR1, KDM6B, TTC38, MAP7, PROS1, CEP57, KLHDC2, CYB5R2, BAD, CNNM2, GOLPH3L, SIK2, NR3C1, C2CD2, MED23, NUP133,
HSPA6, PLA2G6, BBX, PRR13, PLA2G4C, MAN2B2, SLC35E2B, TMEM94, HSD17B14, MMP3, IRF6, GARRE1, RCN1, HAUS2, TMEM212, CYP39A1, SEMA5A, KLHL25, PPME1, EIF3L, GALNS, AGBL5, INPPL1, MANBA, LMBR1L,
COPG1, CADM1, PNPLA2, C2CD3, LMBRD1, LMF2, PTPN4, UBE4B, ZNF384, ZNF292, ARID4B, GRIP2, SYNRG, USP47, ADAM7, ORAI3, TTC17, ITFG1, S100A4, WIPF2, NLRP4, ASB8, DYNC1LI2, P4HA1, ZNF638,
GATA2, PSG4, TFAP2C, MINDY1, TCF15, OPRPN, CEP162, SLC2A10, PPP1R9A, GPX4, TCIRG1, CCDC9, STXBP2, CNPY3, CYTH2, HHAT, H2AC7, FRMD4A, DHX40, ZKSCAN4, KEAP1, KIF3B, EFHC1, FAM193A, HDLBP,
RETREG2, NUPR1, HSPA2, PDCD4, SAP130, PDK2, ARID5B, NXF2B, RAB13, GSTZ1, PSG5, UBE2Q1, TMEM254, LETMD1, ADI1, NUMA1, EP300, PINK1, MYLIP, ADGRD2, KATNIP, SSBP2, NLRX1, SNX6, GDPD5,
BLOC1S1, LOC128125814, KIAA0232, APBB1, AUTS2, NDRG1, SETD1A, KLHL21, CNPY4, HERC1, EIF2AK3, EGF, HBB, MYL6B, SIRT2, NAGK, TERF2IP, MAP2K5, ARMCX5-GPRASP2, KIR3DL3, TRIM62, SPSB3, HSPB1, MYO6, ZNF175,
KLK1, SETD1B, CTC1, PSG7, EDDM3A, MAT1A, DEFB126, FAM110D, CENPE, CDIPT, TMUB2, CCDC71, ANKMY2, OSBPL9, PLEKHO2, CSTPP1, UBN1, COG4, CACFD1, RNF103, SLC5A3, ASPM, TCF25, GRAMD1C, PCBP2,
STAG3, SERINC3, GNAI1, TRIM11, STIM1, SEC24B, CTDSP1, IQSEC2, ZNF446, TBC1D17, MAP3K12, GSE1, DENND2D, ITGB3, SCIN, PLCG2, DAB2, GABARAPL2, FUZ, SMIM29, PHF8, CRISP1, SLC67A1, TRIM8, ARID5A,
CRYAB, MYL6, ASXL2, ABCB7, CDC25B, SLC1A6, PGPEP1, H2AC25, BSDC1, MBTPS1, MB, KCNK1, NFE2L1, GBA1, ZNF12, NFKBIL1, YIPF1, OFD1, LMAN2L, DNALI1, C6orf89, PNKP, KEL, UCP2, PROZ,
OXTR, RAB17, CRYBB1, BECN1, SLC11A2, CUL7, SAP25, BCORL1, ATG9A, PXDC1, ATG13, PIP5K1C, ATP6V0D1, TMEM127, FAM114A1, HAO2, PRR11, APOD, GPR137B, CHD4, CBFA2T2, SLC25A38, ATP2A3, TSPYL2, ATXN3,
FIG4, BTN2A2, RAB1B, TESK2, GOLGA4, CFAP45, UBE2L6, OGA, TACC2, DLG5, GAK, ATP9A, MYO5A, TOB1, CYP26A1, SYNPO2, PPFIBP2, PIK3C3, HMX1, COL2A1, PRKCSH, ALG12, RHBDF1, MLYCD, TMEM45A,
PHKG2, RUFY1, BPTF, SF3B2, CLTC, CEL, EFEMP2, FLNC, OSBPL2, DVL3, ERN2, MBD5, FABP2, RPS27L, COL9A2, MAGEA8, UPK3B, IQSEC1, CROT, TENT2, FAXDC2, NEIL1, LITAF, IST1, GNL1,
ACAD10, TP73, DRC3, BLVRA, ROBO1, SIL1, SLC44A1, PCYOX1, GDF5, FASLG, RDH16, SHC2, RAB3GAP1, ATG2B, IL7, EMP2, SPINT1, BDKRB2, CNNM4, CRELD1, FAM53C, TULP4, RAB5B, CLK3, HTR6,
TNKS2, PLCB4, RRAGC, TNRC6B, COLEC11, VPS9D1, IGF1R, HOXA3, DAPK2, PLEKHF1, UBXN7, DUSP8, ZNF500, CD1E, CAND2, MICALL2, FKBP6, PIK3C2B, RBM41, LRRC49, TGFBR3, PTEN, ZBTB44, PHLDA3, GABRP,
ACAA1, ENTPD2, SART1, INHA, APOBEC3G, CDK18, MMP24OS, CCNG1, WDR13, CALHM2, ZNF358, DRC4, MYO7A, UBXN6, HCAR3, ARAP1, RGPD8, HMGCL, CYP2A13, BRS3, GJC2, KIF11, CHD9NB, DNAI4, SOD3,
SETD5, ZMAT3, SLC30A3, IGBP1, CDC50A, COPZ2, DERL2, HECTD3, STIL, NAV2, RNF122, KAT2B, AP1G1, ZSWIM8, ANGPTL2, CYB5R1, SLC16A4, RORC, DNAH7, HSPB3, JHY, BBC3, MMAB, ERBB4, HCK,
FAM13B, PTCRA, ZNF646, ZDHHC7, HSPH1, KIAA0319L, TRIM2, PPIB, RAG2, PSG3, CCL22, DNAJB4, COL4A4, GPRIN2, TBC1D15, WFS1, NINJ1, GPATCH3, ALOX15B, TBC1D22A, TSC2, TNFRSF10C, ITM2B, ROM1, DYNC2LI1,
HEXB, SLC35A3, ZBBX, VIPAS39, OR3A3, DYRK1B, RBM22, COL11A2, ECE1, NCAPD2, ATF7IP2, TPM1, PKNOX2, PAMR1, PRSS12, EFNB3, KDM4A, SYNC, NBR1, AAMDC, FTH1, CD22, TRPV5, LNX1, UBE2C,
CDK11A, ARAF, CD1B, NCALD, CALCOCO2, IGFALS, FCER1G, ESYT1, CANT1, PLA1A, DIP2A, WSCD1, PSG6, BRD2, ZC2HC1C, KDM2A, CCPG1, CLBA1, FBN2, ERO1B, ZNF862, HS3ST3A1, EML1, STX5, SYNPO,
LGALS7B, ZMYND8, CXXC4, ARL8B, B4GALT4, ELAVL3, BAZ2A, POLH, ELF5, AKAP9, NCOR1, KCNK10, MCOLN3, DDB1, HERC2, HECA, SGSM2, SNX3, ZNF611, TPD52L2, TEAD3, SLC9A5, DLEC1, OSR2, CUTA,
STBD1, MAP1LC3B, CCDC92, RHOQ, TRIP11, DHRS3, TP53AIP1, VPS4B, ELAPOR1, GPRC5B, ERP29, BTK, ARHGAP33, ING4, MKRN1, CLSTN1, LTBP1, DOCK1, VPS50, CYP24A1, BLNK, NPHS1, ISYNA1, KAZN, BCAS1,
VPS39, FBRS, BPNT1, DCTN1, CHST4, LAMP2, N4BP2L1, MXI1, OS9, SCCPDH, SLC22A1, MAGEA10, CD163L1, WLS, HOXA6, FOXJ2, MATN2, CD63, WIPI1, FLRT3, RNF167, TPPP, SLCO4C1, POF1B, VRK3,
PLEKHM2, KLHL24, FXYD3, MICU1, RDH5, ZCCHC2, KLRG1, DOK2, NGFR, DDB2, B4GAT1, ARHGEF12, CD200R1, S1PR5, CLU, ARMCX3, CALU, DLK1, ZNF112, MAP3K11, UGT2B15, WIPI2, HEXIM1, TRIM38, DENND2A,
MNX1, ELF4, HSPB8, RANBP17, H1-2, HGSNAT, STAT2, SASH1, AP5Z1, SPI1, SERHL2, CHMP2A, PTPN7, JAM3, KLHDC10, TECPR2, VRTN, CHRNA3, USP48, ITPR2, SMIM41, DNAL4, GCC1, B3GAT1, SCN1B,
DYNC2H1, NCSTN, MOCS1, ATP6V1E1, OSBP, PLA2R1, TBC1D19, ERCC3, PYHIN1, BPIFA1, ERCC5, GNLY, MAPKBP1, PLEKHG6, PIK3C2G, MMP1, MMP12, PCDHGB5, PSMD4, NFAT5, PIK3IP1, DNAH6, AMHR2, HEXA, CLCN7,
CHPF2, SEC14L4, KRT19, NCOA1, FMNL3, DYNC2I1, ABCB6, NFATC4, NOTCH2NLB, DENND4C, UST, REM1, VGLL4, IRF2BP1, COPB1, PDE1B, SUN2, DST, MADD, AHSA1, ZNRF2, DNAI1, SYNE1, VSX1, HPS1,
GNS, ACADVL, GPC1, LRRC1, PRPF40A, CNTLN, COX7A2L, OSER1, POGZ, B3GALT4, FAM8A1, RARB, GSTT2B, CHST1, VSIG10, ACOX3, P2RX2, TACR2, TBX3, MISP, NRSN2, CCNP, MAPK8IP3, ACAP1, SERTAD3,
VAT1, BCO1, RAB8B, ATG16L1, PHKA1, DCAF6, ATP8B1, FOXL2, TSNAXIP1, H2AC6, UNC13A, DAZAP2, ATP6V1B1, MIA, UPK1A, AAMP, SDK2, OPTN, MEGF6, MOSPD2, FUT5, IKZF2, TAX1BP1, SLC29A3, UBXN1,
SACM1L, SNF8, PLPP3, IRF9, HERPUD1, SYNM, HNF1B, WDR44, ARHGAP9, SPATA2L, FOXH1, TWIST1, NGF, TCF7, PCM1, LYPD3, IFT20, TFCP2, NPC1, LHB, CRELD2, CERS4, ENGASE, TTLL10, KMT5B,
UBA7, MMP25, COQ8B, FAM174B, LDB2, CCNG2, PIGQ, SLC2A1, RAB4B, GUCY2C, AGBL2, POU2F3, FOXJ1, HAAO, COX7A1, DDRGK1, PBX1, FICD, LRCH4, WBP2, COBL, WIPF1, CHD8, TRIM56, KDM3A,
LOC102723713, DLX4, CRIPT, ART4, CRIM1, SLC10A1, BPGM, TRPV4, REPS2, ATP2C2, CDC50B, PLEKHS1, C2CD2L, GUSB, KIAA0513, PSG9, GRHL2, H1-5, IDH2, AMOT, GAMT, ZNF362, H1-4, ALPK1, PCDHA10,
KIF16B, DDR2, TRIOBP, SH3BP5, EXOC3, INPP5K, IRS1, SUPT5H, SEMG1, COX6A2, CXCL6, SERPINB10, TMEM63A, ERI2, SCAF11, ARFIP2, OVOL2, AP2A2, LONP2, PGAP6, CACNG1, ARID3A, DDOST, CYP4F12, DNASE1L3,
DBF4B, TNFRSF13B, LOC124906741, EFNA1, ZNF224, BMP3, HMGN3, VPS51, SLC4A3, ACBD3, BEST1, ATOSB, NBEA, NUCB1, KRIT1, FBLN2, APH1B, SPG7, FOXN1, CXCR2, IL21R, EPHX1, IP6K1, COL21A1, SIX6,
WNT5A, PIGG, CRYM, CRAT, ANXA11, IFI6, ZNF701, SLC3A1, RANBP10, PBLD, SLC7A7, MYOG, ANXA4, TACR1, TSC1, CHKB, PPP1R16B, DUSP10, ZCCHC24, RIOK3, PAIP2B, NDEL1, EIF4B, IDUA, MYL9,
ADCY9, SMPD3, SMARCC2, IL2RB, VPS41, ATG101, MARCHF8, TPST2, GPX5, RETREG3, EPPIN, P2RX4, WNT11, UBE2H, TBX6, ELL3, HOXA7, CDKN2B, ARHGEF17, HOXC4, MYL3, PPIL6, GBX1, KCNJ5, CD8A

Decreased expression (1000):
FABP5, MYC, CYCS, RUVBL1, EBNA1BP2, CCDC86, C1QBP, FAM216A, NME1, TMEM109, PSMG1, MSN, CDC45, ABCE1, MCM3, DCK, INPP4B, NUP93, CD320, CDK4, PDSS1, PUS1, MRPL12, SRMS, NOP16,
BYSL, SLC35F2, RPIA, MRTO4, TIMM9, PAFAH1B3, PPARG, IER3, PPRC1, POLG2, SIGMAR1, EEF1E1, PYGL, FTSJ1, DCTD, GRPEL1, PRMT5, PUS7, NPM3, DKC1, ENTR1, RRS1, MAK16, TIMM23, FASTKD3,
MAT2A, ELOVL6, ACOT9, DPH2, TIPARP, NDUFB6, PWP2, PRPF4, RIOX2, GNL3, MRPL3, TUBG1, FXN, SLC25A32, MYBL2, POLR1G, DDIT4, BCS1L, PSME3, PYCR1, PCNA, CCND3, DUSP6, POLE3, PFAS,
NXT1, RABEPK, NPR2, G3BP1, MRPS7, UQCR10, HMOX2, CTPS1, GART, TIPIN, MRPL16, NELFCD, NFIL3, FOSL1, MRPS17, UCHL5, METTL1, ARHGDIB, NAT10, MRPL39, AIMP2, UBE2N, RPP40, TAF9, CUTC,
HNRNPAB, BOP1, LSM6, DUSP4, MRPL42, IPO4, WDR77, IFRD2, PGAM4, DNTTIP2, EZH2, ACOD1, TTC4, WDR12, MTPAP, ISOC1, POLR3K, GLRX2, PRMT3, NUP85, PFDN2, IL4R, AARSD1, AK8, MTFR1,
PARP2, POGK, SSBP1, ERH, MRPL15, RMI1, PFN1, CDCA4, ENOPH1, OXCT1, ATP5MC1, DCTPP1, STOML2, PPA1, PAM16, GTF2A2, IARS1, HAUS7, TRAPPC3, CDC6, MRGBP, MRPS2, FEN1, WDR74, PPY,
QTRT2, SRSF2, NDUFAF4, TFDP1, SDAD1, TRIP13, RRP15, ZNF274, PSMA4, DPM2, PARP1, RRP1B, PAICS, COL4A1, LRFN4, GEMIN4, MRPL58, SMYD5, MCM10, PA2G4, GEMIN2, POP5, WDR43, UBIAD1, MRPL35,
STK25, NHP2, ASNS, PSMA3, ITGA6, PAK1IP1, COTL1, FAH, SNRPD2, COASY, CAB39, OGFOD1, OXLD1, NOC3L, DUS1L, EIF2S1, CCT5, SPOUT1, POLR2K, UBE2G2, PSMD12, SEH1L, UPP1, SLC20A1, TFB2M,
SRSF3, NOL11, MRPL46, CALM2, NCLN, PRMT1, PUM3, SRRD, MCM6, GOLT1B, GTPBP3, PCDHB11, COMMD10, EMP1, MSMO1, ANAPC10, CFAP298, ANXA7, EIF4E, MRPL4, SPPL2A, SURF2, POLE2, SLIRP, HEATR3,
CBR1, LBR, CENPX, RRP9, BCAP29, HSD17B10, EIF2B3, SDHB, ATP5PO, NOC2L, TRAPPC4, WDR4, WDR3, MIS18A, IFITM3, MRPS15, TIMM8B, TMEM147, SNRPA1, EXOSC8, NOP56, SPRY4, TPK1, CSE1L, DNM1,
NLRP2B, BCAT1, ABCF2, GADD45B, EREG, ANXA2, TMEM126B, TRMT61B, MRPS16, LSM7, AK4, CLN6, SLC37A4, MCL1, TMX1, INTS12, PPP1R8, AK6, EIF4EBP1, CETN3, PSMB3, EXOSC5, TEFM, DAZAP1, YARS1,
NAE1, LRRC40, ZBTB24, CRLF3, CAAP1, CYTH1, AGMAT, IMPDH1, RSU1, NOAZFP, TIMM13, TBCCD1, CKLF-CMTM1, SDHAF3, SELENOT, EXOSC2, GAR1, MECR, NDUFAF1, UCK2, RAN, RIOX1, SAE1, GINS2, NOLC1,
POLA2, COL4A2, SYPL1, RFC4, CIAPIN1, NAMPT, GPN3, TSC22D3, PNO1, LCMT2, PRPF19, SERPINB1, BRIX1, YRDC, GTPBP4, ZNF593, SNX10, STMN1, MAPKAPK3, TRMT11, NELFB, EMC8, TMEM185B, IGF1, RPRD1A,
OXSM, UCHL3, AKAP11, AMDHD2, NAA15, JPT1, MTRR, SLC39A4, TSEN2, RPUSD2, UNG, PHC2, APEX1, SNRPE, UTP6, NLE1, LDHD, MTHFD1, TXNDC9, FKBP5, RPL35, SNRNP25, ITGAE, PYCR3, HDHD5,
DDX39A, GMFB, VRK1, NDC1, ADRB2, CNIH1, PSME2, ARHGDIA, AUNIP, OXA1L, NTAQ1, TOMM40, RNPS1, TACC3, ANXA3, ACTR5, SLC25A2, GPD1L, ATP5MF, RAP1GDS1, CLPX, YWHAH, TARBP1, ADISSP, DSN1,
CNBP, FGFBP1, PGC, DDX10, RXYLT1, DIMT1, ERAL1, NOL8, ADSL, TMEM267, ENO1, DTYMK, PRKAA1, BZW1, AURKB, OAT, PAGR1, PCCB, F2RL1, CLPP, RUVBL2, NUP62, LSM5, TOMM6, TARS1,
LINC02762, MPHOSPH6, GCSH, CLPB, SNRNP40, PDCD5, DNMT1, TNFRSF12A, RFC2, HACD1, DTL, LOC128966622, POMK, TLR2, AP1AR, ETV1, TICAM1, GINS1, TRIB3, TAF1A, PTPN12, LRRC20, DDX28, TMEM33, NIT2,
UQCRQ, TMEM204, TRA2B, RSAD1, APOLD1, UTP3, NFKBIA, CDC23, RFC3, TRAP1, PMS1, SLC43A1, ANP32A, THUMPD2, SYNCRIP, NOP2, TBP, CCT2, LOC124907782, ALG6, SNRPG, DFFB, LRP8, HDAC2, ACTR3B,
EXOSC9, EML4, ACYP1, TMX2, NDUFB2, KIFBP, QTRT1, ATP5F1C, SMYD2, UBA5, AK2, GLRX, TCERG1, MYCBP, FAAP100, ADO, URB2, CAPN15, MTCH2, NUP54, PES1, ALDH1B1, PCYT2, SNRPF, CSTF1,
SRPRB, ASF1B, PRELID3B, POLA1, FARSA, THOC7, TASOR2, APOO, TK1, ACOT7, CILP, IL1A, PREB, ZBTB35, HNRNPK, CLIC4, SECISBP2, ZNF22, LIPG, MSTO1, SNRPB, BICD2, LRRC59, CASP8, PLEK2,
PRSS2, SINHCAF, RNASEH2A, SQOR, WDR82, POLR2D, COMMD3, AKAP12, DONSON, SUB1, DHFR, SH3D19, POLR1F, LSM4, CAMKMT, ENDOG, ZNF146, RWDD2B, NDRG3, DHODH, CENPU, DBR1, MRPS35, TUBA1C, UBA2,
POLR3E, NOP10, SS18L2, HMGCS1, NUP205, DHRS11, MAD2L1, TUBA1B, RPS6KA1, NARS2, DNM1L, KCTD5, SPRY1, TM4SF1, DOLK, COQ2, FLVCR2, TCEA2, PGRMC1, DBF4, ANP32E, DLAT, CYREN, GTF2H4, SSNA1,
PLXDC2, FXYD5, DDX46, LYRM1, SUPT16H, TUBA4A, CCT6A, AIFM1, U2SURP, NOL7, ANKRD10, CEP170, BZW2, SRSF7, GSPT1, COA4, TMEM43, IMMT, VARS1, SRSF1, PAXIP1, LDHA, TUBA3E, IRAK1, BHLHE40,
POLR2I, WDR18, NEDD4, EHD4, RFK, TIMM17A, NSMF, LAS1L, IDH3A, FLAD1, ZFP36, PSMD14, ETV4, RBM14-RBM4, KYAT1, KRT81, UQCRFS1, LOC124905557, DHX35, POLRMT, DHX9, COMMD8, SUMF2, HBEGF, PRSS3,
MCUR1, GADD45GIP1, CRY1, TTI2, SUV39H1, BSPRY, NUP107, SLC2A6, FKBP3, ASF1A, VCAN, LOC128966610, GOT2, RPL26L1, ARIH2, APEH, AIDA, ICAM3, IMP4, RPS6KA3, OIP5, EGR1, UBE3C, SET, TTI1,
DDX19A, FASTKD2, PRPS1L1, EXOC5, PIP4K2B, PYDC1, PAQR4, SAMHD1, SRP72, RFC5, LOC102724594, DUSP7, DUSP5, TCFL5, DDX56, SRSF10, SNU13, GRSF1, MAPKAP1, LIF, NT5DC2, NIP7, HNRNPF, TSFM, HLF,
FZD7, HLA-DRB4, TUBGCP3, LYPLA1, SNUPN, LEPROTL1, PDF, ZNF783, SPG21, GTF2E2, ACTL6A, EDEM3, RPA3, CYTL1, IER2, PPCDC, SKIC8, INSIG1, TRIM32, TRIM27, PMPCA, CMC2, ZPR1, DCBLD2, PALS2,
LAMTOR2, TGFBR2, EIF4A3, IARS2, IL2RA, CCNE2, CDC20, NSMCE4A, TIAM1, DNA2, TEX30, ADGRE1, MRPL17, UBE2E3, TFB1M, ABT1, TMA16, MCM5, SLC35H1, ACTN1, POTEF, GMFG, FBL, NOP14, TIMM8A,
ZNF207, PCID2, MCM4, S1PR1, CDC25A, IFITM2, RRP7A, AREG, PUF60, MRM2, AARS1, KLF2, TEAD4, SMYD3, PPP2CA, AFG2B, CHMP2B, BLMH, CDKN3, SEC23A, GOLM1, FJX1, PCDHB3, POLR2H, GTF3A,
TEDC2, ARL4A, RPAP1, GPR171, HNRNPD, SAC3D1, HEATR1, ATP5PF, HEMK2, ECM2, TIMM10, DGUOK, MELK, MBIP, CHAF1B, PNPO, RHBDF2, GNAS, ISCA1, VMP1, ATG3, NDUFA8, PLXNA2, TWNK, PPM1F,
OSGEPL1, HMGA2, MAPT, TMA7, NUFIP1, HNRNPDL, ADPRM, MAT2B, EPHA2, CLOCK, ZBTB16, ITGB2, SCML1, PFDN1, NPDC1, SLC37A1, TUBB6, DNPH1, ARMC1, NDUFAF3, PHB1, ASB13, CBLL1, DDX18, GPS1,
MAPK9, CDC123, PPP1R14B, MARS1, GATC, PTBP3, DSCC1, ELAVL1, MCUB, EIF3B, UMPS, SDHD, ARMC8, NUP42, INPP5A, GRWD1, IDI1, YWHAB, CPAP, MSH2, PSTPIP2, KCNE4, CSNK1G3, XRCC5, PRKAG2,
WASF3, RNF126, NCS1, MAP3K6, ATP5MC3, UAP1, PSMD6, TMPO, SMTN, GRB10, GGH, TUBGCP5, AHR, UTP20, GARS1, FABP1, CREB1, XPNPEP1, USP39, PDK4, CBX3, DESI2, CISD1, GTPBP6, VBP1,
WWC1, ASAP1, PRPF31, FABP4, FSTL3, UBA3, PPIF, POLR1D, CSTF2T, NEDD8, TMEM39B, OXSR1, ANP32B, LARP4B, EIF3J, ATP5F1D, TBC1D2, LDLR, DHX30, PWP1, ADIPOR2, SEPHS1, BACE2, NDFIP1, LMO2,
COQ4, RAD51C, CLDND1, H2AZ1, TMEM35B, ALDH1A3, DCAF17, LBHD1, SCML2, BRCA1, TIMM44, SLC52A2, HIGD1A, BCCIP, TRAPPC13, MDFI, SLC2A5, ATP5PB, TMEM14A, WSB2, GYS1, AFG3L2, ACTR10, IMPA1, MPZL1,
NDUFC1, GPR183, GALP, LIPT1, MNAT1, B3GAT3, PVR, ELOC, LSM2, POGLUT1, CCT8, CALB2, MCMBP, ARPC5, ZNF281, PDCD2, COQ3, EPRS1, HSPA14, ASL, SSR3, DNAJC9, SPANXA1, AP1S1, STX17,
PRPF38B, EMG1, SMARCA4, CAPZA1, HNRNPA2B1, ATAD2, ERCC2, LOC128966597, ELP5, EDNRB, LYRM4, ARMCX5, SNRK, PTPRG, FHL5, PSMD11, SEPTIN9, NME6, PVALB, PSMD3, PDS5A, ZBTB25, USP1, KRT14, HARS1,
NEK4, PLAU, RSL24D1, ITPA, LMNB1, MRS2, XPO4, SLC7A6, RPP25, NAA35, CDC7, NFX1, RCL1, OSGEP, FAN1, NARS1, SLC19A1, GNG10, SZRD1, COLGALT1, FN3KRP, TLCD3A, MKKS, CHCHD2, GCDH,
URM1, NETO2, TCTA, PALB2, TOMM70, TOE1, HNRNPR, UBE2V2, GCH1, HSPA13, HOPX, SPCS3, TAF4B, TTLL12, CUL1, ACP6, SRP9, OASL, ODF2, ACLY, CCNA2, LINS1, ARPC5L, ATP6V0B, MTARC2,
HMGB1, PELO, MDN1, LAPTM5, BAG3, TDP1, SNAI2, ADH5, CD34, DDX5, MRPS34, SLC6A15, CASP3, SLC25A13, PRSS58, PLSCR1, SACS, PIGH, VDAC3, DEXI, UBE2NL, NCBP2, ZNF83, HINT1, DUS4L
